# Increased/decreased  ACE2  cell surface abundance in Calu-3

Organism: Homo sapiens
Source: BioGRID ORCS
Library: CRISPRn focused 833 genes (Sherman, 2022) (CRISPRn, knockout, Cas9)
Format: Pool, positive and negative selection
Genes scored: 831
Analysis: MaGeCK
Hit criterion: Score.1 (Log2FC) < -1.0 AND Score.2 (FDR) < 0.05 OR Score.3 (Log2FC) > 1.0 AND Score.4 (FDR) < 0.05
Study: Sherman EJ (2022), PMID 35231079

A focused CRISPR screen targeting 833 genes was carried out in lung-derived Calu-3 cells to identify cell type specific positive and negative regulators of ACE2 surface abundance.

Hits (5):
- UGP2 (UDP-glucose pyrophosphorylase 2): Log2FC 1.65
- GPAA1 (glycosylphosphatidylinositol anchor attachment 1): Log2FC 1.46
- MOGS (mannosyl-oligosaccharide glucosidase): Log2FC 1.28
- KDM6A (lysine demethylase 6A): Log2FC -1.02
- ACE2 (angiotensin converting enzyme 2): Log2FC -1.57

Cells: Calu-3 (Lung Adenocarcinoma Cell Line)
Setup: Timecourse, 14 Days
Phenotype: protein/peptide distribution
